# ACO2

Organism: Homo sapiens
Source: Harmonizome dataset CM4AI KOLF21J CRISPRi Gene Perturbation Atlas
Set type: gene perturbation
Association: gene-gene perturbation associations by differential expression of gene A following perturbation of gene B
Measurement: gene expression by RNA-seq

aconitase 2, mitochondrial. The protein encoded by this gene belongs to the aconitase/IPM isomerase family. It is an enzyme that catalyzes the interconversion of citrate to isocitrate via cis-aconitate in the second step of the TCA cycle. This protein is encoded in the nucleus and functions in the mitochondrion. It was found to be one of the mitochondrial matrix proteins that are preferentially degraded by the serine protease 15(PRSS15), also known as Lon protease, after oxidative modification. [provided by RefSeq, Jul 2008] (NCBI Entrez Gene Database, 50)

Increased expression (244):
CFHR5 ZNF662 ZNF467 HES3 SIRPB2 SKOR2 CCL5 ARHGAP36 SIGLEC7 BATF SSTR5 CAMP ASPDH HRH4 HMGCLL1 RNF17 PLEKHG7 SLC6A19 ALB ZNF503 CHRNG DUXA IGFL3 MFAP5 NUGGC
TSHZ1 ATP1A4 HMX1 GSTT2 CRYAA MPP4 MAS1 HAND1 ZNF804B TLDC2 BFSP2 MMP20 TNIP3 ARSF STRA8 NCKAP1L PSCA CPB2 ANKK1 LRRC61 HBZ PTK6 SMCO3 PRB1 CIMIP4
ACER1 OR2T8 IQCF3 TRIM31 ASB5 DOK2 ZNF705D TAF1L GATA3 GATA6 SCEL PROP1 SPEGNB MAP3K4-AS1 SMIM45 PEAK3 HOATZ NFILZ CFAP97D1 PLPP4 RTL9 SFTPA2 CNTN6 PRG4 ULBP1
CD79A DAO CHRD ERVFRD-1 EDAR LOC124906892 DMP1 RAB41 ZNF436 CXCL16 DNASE2B NPIPB8 STARD6 VCX3A PGA5 C9 LRRC3C TACR2 SLC12A3 MYOC NHLRC4 FPR1 NPBWR1 PMP2 HP
APOH PCDHGB5 PRR35 UTS2B SOWAHA SHOX2 ERMN CPO ACKR2 ACSM5 ACSM1 GSTA1 OCM HSF4 KCNC2 KRT17 TBX1 OXGR1 C2CD4B GML SLC6A17 ALDH3B1 HKDC1 CD5L SLC6A12
TAF7L C2CD4A VAX2 EDN1 DYDC1 CST7 FATE1 SAMD5 CHRNA6 PCDHA11 GLOD5 PLGLB2 PATE1 OR52N5 SLC17A6 TRPM2 RTN4RL1 ASCL3 IL26 POPDC2 DMRTC1 ZNF534 SLC34A1 NPY2R ADORA3
FKBP1C ESPNL RIN1 VTCN1 AQP10 OTOP1 WFDC13 SEL1L2 TMPRSS15 TMPPE MOG NKX6-2 CD3G RERGL OR6B1 CHAD PADI1 TMEM88 F2RL2 KLHDC8A DYNC2I2 IFRD1 ZNF397 GRIN2A ABCD1
ECEL1 ENTPD3 CCDC68 SLC6A3 PLEKHN1 ITPRID1 B3GNT3 ZMAT3 TMC2 PSG3 LRRTM4 FA2H DCAF10 TRMT11 PABPN1 GAR1 UCMA ATP6V0B TSLIG1 LRIF1 RMDN3 PRR12 ZNF225 HNRNPH1 GPR75-ASB3
KLF17 IRF8 EDDM3A HIC2 BBS9 MID1IP1 TEX46 TNFAIP2 ZBTB32 QRICH1 ZNF99 TMPRSS11D GJA4 LMNTD1 TAS2R19 LGSN SLC23A3 VMO1 MTPN SHLD2 TRMT61A SPRY3 COPS6 ZFTA ATP7B
METRN HDHD2 ZNF611 MTA1 LYPLA2 ROR2 TRIM52 RHNO1 ACTR3B CTSL CBARP ETV1 PA2G4 GTF3C2 MANSC4 ECH1 GTF2F2 DDX20 MRPS16

Decreased expression (120):
SPDYE2B, GPRC5A, SLC46A1, PPP1R3C, CERCAM, FADS6, SRL, PRR15L, TRAM1L1, TMPRSS11A, TMIE, STKLD1, KMO, NAT16, IL18R1, MYL3, OR2AJ1, PSD2, ASB12, CACNG3, XCL1, SH2D6, GGN, GAD2, FAM167A,
ALAS2, AGT, PCDHGA5, NAT2, VWA3A, EMP1, CFAP65, ABCA9, IMPG1, VAV1, KLHL10, ACP4, GLIPR1L2, BTNL9, SMKR1, HSD17B13, CCR9, EFCAB9, CERKL, CES4A, TLR7, BBS12, GNAT2, TMEM196, CSPG4,
WIPI2, MYL12A, NDUFAB1, C16orf54, XKR7, CR2, FAM110D, TRPA1, MMD2, ATF4, C2CD2L, NPB, F10, THUMPD3, THAP4, TPX2, MORF4L2, ZNF630, CAB39L, KIF14, SLC7A6OS, MMP11, SLFNL1, SPP1, L1TD1,
TRAF5, NALCN, IBA57, UHRF1, AK2, GCNT4, HEATR5A, ABCB6, NEK1, MYLK4, MRPL20, KIF20A, RNF208, PRKCZ, HAPLN3, SYDE1, SPX, AOAH, SLC24A5, RASA4B, FLT3, HSBP1L1, JMJD1C, RAI2, TEK,
ZNF337, EIF3K, DMAC2L, TUB, DNAJC2, OGFOD2, ZFX, ASPHD1, CPEB3, CEP192, SGCE, ZNF891, BORA, TAF1A, HYOU1, DTNBP1, OPA3, TWNK, PCDH15, METTL15
